Gene set: LJP005 SKBR3 3H-withaferin-a-1.11
Species: Homo sapiens
Database: Enrichr library LINCS L1000 Chem Pert
Set type: genes differentially expressed after treatment with a drug or compound
Resource: https://clue.io/

Up-regulated or higher (27):
- ADGRE5 (adhesion G protein-coupled receptor E5)
- AKR1C3 (aldo-keto reductase family 1 member C3)
- ALDH3A1 (aldehyde dehydrogenase 3 family member A1)
- BAG3 (BAG cochaperone 3)
- CD99 (CD99 molecule (Xg blood group))
- CES1 (carboxylesterase 1)
- DDIT4 (DNA damage inducible transcript 4)
- DNAJB1 (DnaJ heat shock protein family (Hsp40) member B1)
- DNAJB4 (DnaJ heat shock protein family (Hsp40) member B4)
- FOLR1 (folate receptor alpha)
- GABPB1 (GA binding protein transcription factor subunit beta 1)
- HBB (hemoglobin subunit beta)
- HMOX1 (heme oxygenase 1)
- HOPX (HOP homeobox)
- HSPA6 (heat shock protein family A (Hsp70) member 6)
- HSPA8 (heat shock protein family A (Hsp70) member 8)
- HSPH1 (heat shock protein family H (Hsp110) member 1)
- IGFBP2 (insulin like growth factor binding protein 2)
- JUN (Jun proto-oncogene, AP-1 transcription factor subunit)
- LY86 (lymphocyte antigen 86)
- MME (membrane metalloendopeptidase)
- MXI1 (MAX interactor 1, dimerization protein)
- PLAC8 (placenta associated 8)
- PRKCB (protein kinase C beta)
- REEP1 (receptor accessory protein 1)
- STEAP1 (STEAP family member 1)
- TGFBI (transforming growth factor beta induced)

Down-regulated or lower (23):
KRT14, THBS1, IGL, NFIB, PCNA, CLU, ESR1, PEG10, CD24, HES1, IGHM, PSPH, ACTN1, LAPTM4B, IGKV4-1, SOD2, SLPI, LTF, VNN1, NFKBIA, S100A9, IGKV1-5, KRT5
